Gene list: LJP007 A375 24H-INK-128-1.11
Species: Homo sapiens
Database: Enrichr library LINCS L1000 Chem Pert
Set type: genes differentially expressed after treatment with a drug or compound
Resource: https://clue.io/

Up-regulated or higher (125):
SQSTM1, BHLHE41, LMO3, IRS2, BEX4, CPM, TPD52, SYNJ2, CHI3L1, OFD1, EPS8, TMEM135, MAGEA3, NEAT1, AGTPBP1, NT5E, IGBP1, VCAN, GOLGA8B, TPP1, TSPAN8, OGT, SELENOP, TCEAL4, PLSCR3,
PDLIM1, HLA-E, ISOC1, SYT1, KDM5B, MMP11, STX1A, ETS2, KIZ, PSD3, WDR13, TP53, CAPN3, SRRM2, ORAI3, GAB2, ALDH6A1, POLD4, NRIP1, MVP, RHOV, SFRP1, ISG20, DUSP6, SCD5,
OBSL1, GSPT2, BEX1, SREBF1, ETV1, DMAC2L, LONP2, BEX3, ANKRD10, GALE, NPC2, FN1, DDX21, MAFF, CD55, NPDC1, AMDHD2, CDK19, IMPDH2, ZNF277, SNHG32, LETMD1, SULT1C2, C3, APOB,
ITPR3, SVIL, PHF3, GPRC5A, DUSP5, LOC100272216, WDR45, SLC67A1, SERPINB4, HNMT, NPM1, GDF15, KRT19, PPA1, APOA2, MAGEA6, GAGE3, HACD1, NUPR1, TM4SF1, MUC5B, TSPAN4, SLC19A2, CD74, DEPTOR,
CAMK2N1, FOXN3, RBKS, CORO1B, OPTN, R3HDM2, SORD, TOMM20, LDLR, MAP2K5, TBX3, CELF2, LGR5, DUSP10, ALDH3A2, TTC3, GOLGA8A, CCN2, TMEM158, MAN2C1, IGFBP1, PABPC4, EYA2, PIGB, H1-2

Down-regulated or lower (74):
ACKR3, ACTR3, ADI1, AGTR1, AK4, AKR1C1, ALDOC, ASNS, BCHE, BIRC5, CA2, CCNA2, CCND3, CD36, CD93, CDC25A, CHAC1, CRYAB, CSRP2, CST7, CSTA, DIPK1A, DNAJB1, DPT, DSE,
ELAVL1, ENO1, EPHA3, F3, FKBP11, FKBP1B, FRZB, GALNT14, GNG11, H2AZ1, HAT1, HOXC6, HSPA1A, IGFBP2, ITGAE, KPNA2, LAMA3, LSM5, MLLT11, MYO1B, NLRP2, NT5DC2, PARP2, PDZK1, PFKFB3,
PGAM1, PHGDH, PHTF2, PODXL, PPP1R3C, PSAT1, PTGDS, RBP1, RGCC, RPS6KA1, S100A8, SLC16A3, SNRPG, SOSTDC1, SRGN, TCTN1, TNFAIP8, TRIP13, TUBG1, TYMS, UNC119B, VDAC1, VOPP1, ZMYM2
